# INTS8

Organism: Homo sapiens
Source: CM4AI KOLF21J CRISPRi Gene Perturbation Atlas, Harmonizome

Up-regulated genes (286):
ABCB11 ACAN ACP3 ADAM11 ADGRD2 ADM2 ADRA1D AKR1D1 ALX4 AMIGO2 AMOT ANKRD31 ARAP2 ARL3 ARMCX6 ASIP ATG9B B3GALNT1 BAIAP3 BCAS1 BCL6 BRMS1L BSPRY C17orf113 C18orf54
C19orf73 C1orf210 C1QTNF6 C1R CALCR CAMK1G CBFA2T3 CCDC184 CCDC200 CCER2 CCNQ CCR10 CD300A CDH17 CEACAM1 CERS2 CERS3 CFAP299 CFI CHL1 CILP2 CIMAP3 CLEC4D CMTM1 CNPY2
COL12A1 COL5A3 CORIN CP CPHXL CXCL13 DCST1 DCTD DDX53 DEF6 DMBX1 DNAAF6 DNAH2 DPYD DRC12 EBF1 ECM1 ECM2 EGFL6 EIF4EBP3 EVPLL FAM107A FAM181B FANK1 FASTKD5
FBXO44 FBXW12 FDXR FER1L5 FERMT3 FKBP3 FLNC FNDC10 GABRR1 GAL3ST1 GARIN2 GAS7 GCKR GCOM1 GNPDA2 GOLGA6L10 GPHB5 GREM2 GRHL3 GTF2A1L GUCY1B1 H2AC15 H2BC1 H4C3 HASPIN
HBQ1 HCFC2 HCST HEMK1 HEY1 HGH1 HS3ST3A1 HSPB2 IDNK IFFO1 IFIT1 IGDCC3 IGSF10 IL20RB IL5RA ILDR2 INCA1 JHY JPH2 KBTBD12 KCNC1 KCNH1 KDM3A KDM6B KIRREL2
KLC3 KRABD3 KRTAP5-11 LAIR1 LAMB4 LCN15 LCP1 LINGO3 LONRF2 LTBP2 LY6K MAMDC4 MAN2B2 MAP3K6 MARCHF10 MCOLN3 MMAA MMP11 MOGAT3 MOS MPC1 MROH8 MYH15 MYMX NAB2
NBAS NBPF20 NBPF8 NICN1 NKX3-1 NOS3 NOTCH4 NPIPB8 NUP37 OLFML2A OPTN OR2H2 OR56A3 OR5B2 OTOP2 OXCT2 P2RY11 PACRG PCDHGA1 PCSK2 PDE11A PDE4D PGBD1 PHLDA2 PIGA
PLA2G15 PLAC8L1 PLN PLPP6 PNLDC1 POM121L2 POTEI POU3F2 PPP2R5B PRB3 PRDX5 PRH1-TAS2R14 PRKCE PRR14 PRR36 PYGO2 RAB5A RASGEF1C RBM20 RBPJL RCC1L RDM1 RFESD RFX5 RGPD6
RGS20 RHCE RHOV RND1 RTL5 RXRB SAMD15 SBK2 SCD5 SEC14L6 SEMA3B SERINC1 SERPIND1 SGCZ SHD SLC10A1 SLC15A5 SLC16A13 SLC16A14 SLC2A7 SLC38A3 SLC45A1 SLC4A10 SLC5A10 SMC1B
SNAI3 SOX6 SPAG4 SPATA12 SPATA18 SPATC1 SPDYA SPHK1 SPMIP2 SPNS3 SPOCD1 SRPK1 STEAP1 STYXL2 SUSD3 SYCP2 TADA2B TCF15 TCF21 TDRD12 TERT THEM5 TM6SF2 TMEM121B TMEM200A
TMEM220 TMEM253 TMEM31 TMEM81 TMEM8B TRIM39 TRIM73 TRIP6 TRPC3 TSPEAR TTC21A TTC6 TTC9C UBE2QL1 UBOX5 UNC5A UTF1 VAX2 VILL VPREB3 VWA3B WFIKKN1 YJEFN3 ZC3H12A ZNF23
ZNF266 ZNF408 ZNF473 ZNF570 ZNF593OS ZNF671 ZNF784 ZNF804B ZNF808 ZNF829 ZSCAN1
